# LJP009 HCC515 24H-PF-3758309-10

Organism: Homo sapiens
Source: Enrichr library LINCS L1000 Chem Pert
Set type: genes differentially expressed after treatment with a drug or compound
Resource: https://clue.io/

Up-regulated or higher (107):
NFKBIA XYLT1 ENPP2 TXNIP KANK1 BCHE CLDN10 FHL1 AOC3 ABCC4 SF1 IL1R2 SOX9 BHMT2 UQCRQ SRPRA CPD CST3 PHYH SPON1 FASTKD5 ROBO1 MFAP5 MAFB STK39
GUCY1A1 TRA2A RELN LYN MARCHF3 NR4A2 NTS MXI1 GZMK NKG7 NR3C1 GOLGA8A SPARCL1 G0S2 PLA2G7 DUSP10 WSB1 MSX1 PDZK1 HBEGF SEMA6A KLF9 PXMP2 CCL19 PIK3R1
ADAM28 HCAR3 TYROBP PTGS1 TIPARP ELP5 F12 HEY1 FXYD2 LEPROT KCNJ16 ID1 IFI27 GUCY1B1 SLCO1B3 CXCL9 ASPN SOCS2 AQP1 ELL2 ZBTB10 SHC1 PDK4 MITF FIS1
ENPEP LOC388796 ADIRF HLA-DPA1 IL6R ASAH1 AIM2 IFRD2 SLC3A1 WT1 BMP2 GRIA2 HEXB CTSD LGALS2 GNAS STC1 IKZF1 KCNMA1 ZNF331 NDUFA1 TCTN1 HSD17B11 MXRA7 USP34
ALDH8A1 IRS2 UBE2A ADH1B TPP1 RGS5 C1R

Down-regulated or lower (81):
ACSL3, AGFG1, ATP1B1, BPHL, CCNB2, CCNC, CD164, CD24, CD55, CDC50A, CLTC, CSRP1, CYB5R2, DEK, DLD, DSTN, EBP, ELF5, FCGBP, FCMR, FZD10, G3BP1, GABRP, HEATR1, HOPX,
HSP90AB1, HSPA8, IGFBP5, IGHM, IGLL3P, IVNS1ABP, JCHAIN, KPNA2, KPNB1, KRT14, KRT15, KRT19, KRT23, KRT7, KRT81, LMO4, LRRN3, LSP1, LYPLA1, MAPKAPK2, MARCKS, ME2, MMD, MMP7, MREG,
MRPL12, NELL2, NES, NMI, OPN3, PALLD, PBX1, PCNA, PKM, PLPP3, PNP, PRKAR1A, PRPF19, PSMG1, RPS6KA1, S100A7, SCGB2A2, SEPTIN9, SERPINA3, SLC16A3, SLC43A3, SPARC, TACSTD2, TBL1XR1, TCL1A,
TFRC, TOP2A, TPD52L1, TPM1, TXLNA, XIST
